# BRD-K51525251

Organism: Homo sapiens
Source: Harmonizome dataset LINCS L1000 CMAP Chemical Perturbation Consensus Signatures
Set type: small molecule perturbation
Association: gene-small molecule associations by differential expression of gene following small molecule perturbation
Measurement: gene expression by L1000 assay

Increased expression (415):
AGL, ZNF395, PAX7, PSMD5, GNLY, XPO4, PIWIL2, ADM2, ANGPT4, UFM1, PRSS50, SCRT1, IFNW1, CNMD, TACO1, FXYD1, NCR3, GZMH, PITPNM3, POU3F1, FOXD3, ZNF391, PBRM1, PRDX2, HAPLN2,
SLC2A4, ANKRD2, CKAP2, PPP2R2D, CD8A, MRPL41, RDH5, XCR1, KCNE1, OR11A1, AOAH, PPY2P, GRM2, CD8B, KIR3DL1, NXPH3, SOX21, NR5A1, IL18BP, CDH10, KLRG1, CGB3, UTF1, HTRA1, LRRC3,
SCN7A, MCHR1, DISC1, GSC2, OR2J3, SEC14L3, DAZL, CTSW, SHH, MAPK11, MAST1, GRID2, GJA5, CARD14, MYCN, PSTPIP1, NLGN3, PITX3, GPR173, CD300C, ATXN7L1, MAPK4, CCN5, MVK, NPBWR2,
NRL, NOC4L, POU3F3, REG3A, TRMT2A, LRP1B, PSMB9, DUSP22, KIR2DL1, BRME1, CCIN, AURKB, OR10J1, FNDC8, EMC9, OMP, HAAO, THOC5, LIM2, S1PR5, LSP1, NPFFR1, TMBIM4, STK10, PROSER1,
SULT1B1, PER2, OPRD1, CLDN11, B3GALT4, MAGEA11, KLRD1, CUX2, RAD54L2, TIMM22, DNMT3L, FANCC, MPDZ, PRF1, ARHGAP19, ALG5, DNASE1L2, KLRF1, CAMK1G, CDON, B3GALT5, NDUFA9, SYTL2, ARSA, CITED1,
G3BP1, LCN1, GRIN2D, ZC3H13, GTSE1, GPR87, OR3A3, PPP1R2C, TMEM222, GALK1, MVB12B, KLHL11, FOXB1, BORA, TNNC2, PCDHGC3, ACTN3, CHN2, CCR3, OR1A2, DNAH17, ABO, NDST4, MC3R, FMNL1,
ZMYM2, SPAG11B, NCAPH, PRRG3, NEUROG2, PRKCE, CSRP3, GTF3C4, HHLA2, LBX1, CCNE1, LFNG, PCDHA6, RYR3, NBR2, TNNT3, G6PC3, SPMAP2, SLC12A2, ST8SIA2, PARPBP, ASPA, TENM1, APOBR, IDH3B,
EXO1, CHRM5, CALCR, ASIP, BMP15, NDUFA8, PRLH, SOX3, NTN1, ABL1, WNT1, FGF18, SSTR3, MSH4, KIAA1614, RFC3, MLN, RNF186, ALOX15B, HS3ST3A1, OTOR, PFKFB1, ACTL8, DBF4B, CCNF,
POLR2D, TRAPPC8, GALR3, CENPA, CLN6, SLC9A3, NALF1, GRM4, MPHOSPH8, ST8SIA5, CENPM, OGN, TMEM59L, OR1G1, CRHR2, GNRH2, ADGB, SRPX2, ZBTB7C, PGPEP1, NYX, PCDHB8, ATOX1, DCAF15, TREX2,
AANAT, ADAM29, ZMAT5, ARR3, NAT1, SIGLEC7, NCR1, NCAPH2, SPINK2, HOXD13, ALX4, TRAIP, GRIK3, CRYBG3, FAM215A, PCDHB11, ZNF711, SAMHD1, MYH7, PODXL2, HTR1A, SOX14, CNNM4, APOL5, HGFAC,
GFRA2, CCDC33, TIGAR, PGF, ACOT8, FAF2, ISOC1, SLC20A1, CASP1, CDC45, HSDL2, TSSK2, BCAS3, HSF4, CDCA3, JMJD4, EYA4, C10orf95, CXCR2, MCAT, NUP214, TNFRSF10B, GALR1, DOK3, RCVRN,
ANGPTL4, SHOX2, EFHD2, MYL11, IL26, CD3G, FAM153A, GALR2, HOXD12, ADAM11, NEFH, EFNA2, MAP4K1, B3GALT1, PRPH2, DNAAF8, ATOH1, SH3BP1, PI15, CDH18, MOS, SSTR1, RXFP3, TUT7, TECR,
RXRA, NEB, L1TD1, ZNF780B, BRCA1, SLC6A3, PCDHA9, PBOV1, RYR1, MED4, PAN2, SKA1, PLA2G5, CRYBB1, SNTG2, CCAR2, MMP17, MMP2, JPH2, SLC6A12, PRRX2, EGR1, SPINT3, MLLT1, FAM169A,
FN3K, SNAP29, CACNA1B, MRPS31, CLSPN, OGDH, FEZ1, MTMR10, CCDC40, OR3A1, CEP57, MYL2, MYOM2, SCNM1, SLC25A42, TAPBPL, GZMM, SOX18, GS1-600G8.3, SLC5A6, POLR3C, UPK2, FNDC4, HSD17B1, EFR3A,
MAN1B1, FAM110D, HIC1, CYB561D2, ABCA2, PLA2G2E, ARIH2, OXCT2, SCO2, PCDHGA1, PRIM1, HERC4, TDRKH, ABCC5, JHY, TNP2, PREB, TP73, PRRC2A, KCNK13, COQ4, ACTN2, RGS17, CASS4, DRD4,
ACR, SLC67A2, AQP7, NPPC, GZMB, LILRA1, PLSCR2, LHX5, BRDT, EML1, TUSC2, FUBP3, SLC6A14, CEP55, SCN1B, PCDHA10, DPPA4, EGR2, AMPD1, SSTR4, SYNGR4, SNX7, GLYAT, PLEKHA8P1, PRM2,
TMX4, ETNK2, IPO13, STEAP1, PRKAR1B, ECE2, HUS1, ASCL2, CATSPERG, DNAH3, GALNT6, VARS1, CTAGE11P, ATAD5, NUBP2

Decreased expression (215):
TESMIN KCNA4 DENND5A FGG OXSR1 PPME1 PHACTR1 UNC13A EXD2 LIG4 NUP62 TBX6 CYFIP1 RIPK2 SPP1 EIF3F PSG7 LAMTOR3 F13A1 ZNF133 GLRB IKBKB MAGEH1 PYGL PRSS12
SIPA1L1 ZNF195 RRAGB LYRM1 HOXB2 KCTD7 HOXB3 SORBS2 RBM17 WDR48 CACNA1D PPFIBP2 HTATIP2 DSP FTL CXCL8 GOLGA4 SCMH1 ASPH FHIT MBTPS1 NEAT1 HIBCH SNX13 FGA
MAGI2 NAA15 TERF2 CYLD GYPB MAGED1 APAF1 AMPD3 SIAH2 ERO1A DENND2B OMG HADHB FCHSD2 DUSP10 EI24 PLPBP FGF9 NUPR1 WASF1 FIG4 METTL18 NARS2 UBL3 DDHD2
ORAI3 PJA1 MOXD1 FBXL2 TCL6 A2M NAV2 SLC2A3 REPIN1 LINC01963 PGRMC1 LUZP2 CWC25 ZNF175 ZNF639 WHR1 KIFAP3 CYLC1 TBC1D1 FARP1 MLH1 ATP6V0E2 GORASP1 EPOR ARL2
MSL3 RNLS SLC12A8 RND3 AHCYL1 HIVEP2 CNKSR1 BBS1 ANKRD49 COX11 ARNT2 ARHGEF18 TYW2 SDR39U1 FAM32A MBD5 IER3 MCM2 L3MBTL1 ABI1 RNMT ALG13 SPG21 OR52A1 CDKL3
NSD3 PCBD1 HTR1E CPT1A TNS1 B3GNT2 TBXA2R UBE2V1 GPD2 FCAR ATP2B4 SAE1 MCOLN3 CD69 MARK4 GNG7 NNT ENTREP3 PFKFB2 HSD17B12 INPP5A FAT1 SAV1 RAB38 SQSTM1
BRINP2 MCF2L HEG1 TPD52L1 ACKR2 FGB MYL9 MAX ARHGAP12 ARMCX2 LRRK1 FAM193B COQ10B FAM171A1 ACTN1 ARMCX3 SLC25A36 AKR1B10 LAMA3 TNFAIP8 ANKZF1 MPP1 AGFG1 NFKB1 LRIG1
RALBP1 ARFIP2 DZANK1 PRDX1 ALX1 EYA3 ANKRD26 ALOX5AP TLR2 PELO STX7 ANKRD55 FTSJ1 ENOX2 ARMCX1 TNFRSF14 GGA2 ACAT1 RET ANO1 SAMD14 COPB1 TINF2 MYC RGS9
CCL13 SHANK2 FUT2 SOD2 ATAD2B CFAP74 MAP1LC3C KRT34 TRAPPC6A SP100 PPP1R13L TYR WNT2 CHMP2A THSD7A
